Set: mebendazole-2338
Species: Homo sapiens
Database: Harmonizome dataset CMAP Signatures of Differentially Expressed Genes for Small Molecules
Set type: small molecule perturbation
Association: gene-small molecule associations by differential expression of gene following small molecule perturbation
Measurement: gene expression by microarray

Increased expression (99):
ANXA2 ARAP2 ARHGEF3 ARL4C AXL BCL3 BTG2 C3AR1 CCL20 CCNG2 CD55 CD83 CD86 CDKN1A CEP72 CHST2 CREM CXCL2 CXCL8 CYTIP DOCK4 EGR1 EMP1 FAM114A1 FLOT1
FLRT2 FMNL1 FPR1 FTH1 FTH1P5 G0S2 GAS7 GBP2 H2BC12L HBEGF HRH1 ICAM1 IER3 IL10RA IL1B IL1R1 IL1RN IL4R KLF10 KYNU LILRA2 LIMD2 LPAR6 LTB MAFB
MAFF MARK4 MCTP2 MEF2C MMP9 MTMR11 NDE1 NEMP1 NFKBIA NR4A2 NRP1 NT5E PDE4B PDGFA PDLIM7 PLAUR PLSCR1 PPARD PPP1R16B PTGS1 PTGS2 PTPRC PTPRE RGS1 RGS16
RGS2 SAT1 SGK1 SH2B3 SIPA1L1 SLC2A3 SMOX SSH1 ST3GAL2 THBS1 TIMP1 TLE3 TMEM158 TNFAIP2 TNFAIP3 TNFAIP6 TPM4 TRA TRAC TREM1 TTLL3 YPEL5 ZCCHC24 ZFP36

Decreased expression (100):
HSPA4L, PFAS, DLEU1, PCOLCE2, MS4A6A, NOC3L, BAG2, WNT10B, ODC1, NOL6, COA7, DNAJC12, CEP70, AHSA1, PLCB4, MAGOHB, ZNF37BP, PUS7, UBIAD1, MPI, DLEU2, KCNK5, ERLIN1, CHRNA5, CLN6,
PRTN3, URB2, FAM86B1, HILPDA, ADRB2, BDH1, SLC29A2, FARSA, GPR63, SRM, ABCA5, SERPINB10, MON1B, SPRY1, PDK1, HEMK2, KIAA0930, CLTCL1, ZNF250, MYBBP1A, STAR, C2CD2, SLC39A14, QTRT1, P2RY6,
NARS2, ZNHIT2, METTL1, CD320, EXOSC5, DDN, ABCC4, BIK, TFAP4, ADGRA3, WDR12, TERT, TIMM8B, TUBA4A, TGFBRAP1, SLC17A9, PSTPIP2, USP5, CCR2, NTHL1, ZNRD2, TSEN2, DENND4A, POR, KCNN2,
LRP3, PSMG1, MYC, FLT3, WDR3, SLIRP, RPP40, TMEM177, SEH1L, TUBB4B, CCDC86, DCTPP1, TENT5A, PMS1, MMACHC, NPM3, METTL8, IRF8, P2RY2, EEF2KMT, NAT10, PLA2G4A, RRP9, LAMP5, NUBPL
